Gene set: VAMP2
Species: Homo sapiens
Database: Harmonizome dataset CM4AI KOLF21J CRISPRi Gene Perturbation Atlas
Description: vesicle-associated membrane protein 2 (synaptobrevin 2). The protein encoded by this gene is a member of the vesicle-associated membrane protein (VAMP)/synaptobrevin family. Synaptobrevins/VAMPs, syntaxins, and the 25-kD synaptosomal-associated protein SNAP25 are the main components of a protein complex involved in the docking and/or fusion of synaptic vesicles with the presynaptic membrane. This gene is thought to participate in neurotransmitter release at a step between docking and fusion. The protein forms a stable complex with syntaxin, synaptosomal-associated protein, 25 kD, and synaptotagmin. It also forms a distinct complex with synaptophysin. It is a likely candidate gene for familial infantile myasthenia (FIMG) because of its map location and because it encodes a synaptic vesicle protein of the type that has been implicated in the pathogenesis of FIMG. [provided by RefSeq, Jul 2008] (NCBI Entrez Gene Database, 6844)
Set type: gene perturbation
Association: gene-gene perturbation associations by differential expression of gene A following perturbation of gene B
Measurement: gene expression by RNA-seq

Increased expression (234):
PBOV1, KCNIP3, PARP10, KHDC3L, KCNE2, LRRIQ4, MISP, APOBEC1, OR2G6, TFEC, OVOL3, TMEM235, PECAM1, C11orf86, BRINP2, UBE2U, CXCL2, CXCL1, DRP2, CLDN22, KLLN, RPEL1, IL1RN, FXYD3, ABRA,
OR6B1, ZAR1L, MS4A12, LOXL4, LTB, BLNK, SCIN, CHRNB2, RNF39, LOC105378220, GPAT2, OPLAH, ALDH8A1, CAMK1G, FGF7, POPDC2, MFAP5, EFHB, OR5H1, NR1H4, SLC6A7, FAM167A, ACOT1, AKAP14, POMC,
GGT6, SOX1, TMEM229A, RLBP1, FAM3D, NTRK2, TSSK4, CFHR3, SIX1, HRH1, RNF17, SLC26A1, FBXL8, ALOX15, TKTL2, KCNJ2, PDE7B, PTH2, PTGDR2, OLIG3, SULT1A4, LRG1, SH2D6, SLC25A45, CELF6,
SPINK4, TMEM176B, TRIM15, TMIE, UGT1A3, CFAP99, PEAR1, RSPO1, ARR3, CALHM5, PLPP7, GARIN6, FAM90A12, THBD, P2RX2, EMILIN1, SIRPG, PCDHGA3, ALDH3B1, CLEC4C, CXCR6, CIMAP1D, CCDC9B, CDHR4, CALHM3,
HKDC1, CCDC198, APOC4, HK3, MINDY4B, H3C14, LAMB4, CPNE8-AS1, GBX2, WNT2, TEX26, GJC2, GOLGA8J, LY6G6C, DEFB109B, CITED1, SPAAR, SCNN1D, SPHKAP, PRSS33, OTOP2, INSM1, PRTN3, NYX, RBBP8NL,
GBA3, DYNLRB2, TMEM86B, MT1M, VTCN1, CMPK2, ADRB1, ABCC12, SUN3, TBC1D28, TMEM40, CD80, ZNF705A, AMDHD1, SYT15, TBX10, ADRA1B, TMPRSS12, FOXC1, CD8B, AGR2, MAGEB17, RAD21L1, SELE, PLG,
H2BC1, POF1B, KRT3, OTOF, FATE1, ERICH3, PKD2L1, SCEL, TP53AIP1, EBF4, FAM222A, LAMA4, PCDH19, SERF1B, TP53INP2, ZSCAN20, MINPP1, PEX19, ANKRD10, BCKDHA, SLC22A2, CHMP2A, FZD6, AAAS, MTFR1,
NSUN4, FLCN, FAM149A, ADRB2, ELAC2, TECPR1, TAS2R30, KLF10, WDR27, CSRNP3, DNAJA1, GRSF1, PCDHGB1, ATP5MC1, DDHD2, PRSS23, PKNOX1, ZNF484, CHURC1, NALF2, EMC8, COQ7, ATG5, SYPL1, NOL10,
SULT1C4, KLHDC2, PIERCE2, ODAD4, NLRC3, TM4SF18, KAT6B, XKRX, NOTO, OTX1, ELMO3, MID2, FRMD5, HRC, CORIN, FASTKD2, ARHGEF7, PRCC, GPN2, GOLGA7, HNRNPR, ARPC2, KIAA0319, GFM1, NUDT2,
GABPB2, NEDD4L, POM121C, ASPNAT, SACK1B, ZNF407, PCDH15, ZNF217, KPNA5

Decreased expression (100):
PLIN5, CCDC177, SPOCD1, DUSP28, LOX, TDP2, SEPTIN4, PPEF1, WNK4, IRX3, GREM2, SYTL5, NPPA, ZMYND15, CBFA2T3, TMEM171, ISLR2, CNDP1, ANO3, GJD3, TACSTD2, ZNF582, SACK1A, NOD2, ADAMTSL2,
PTGER2, TDRD6, TNFSF4, TSNAXIP1, CLRN1, TRHR, KLK8, ANKRD65, FBXO15, CRYBA4, CRYBA1, TSLP, CALY, C11orf91, LRRC3, LCNL1, P2RX3, TOM1L1, CABP1, TPBG, CUL7, ZNF2, CLPX, GJA9, CCDC60,
CMKLR2, SLC9B1, MAGEH1, SMIM11, PDCD2L, ZNF821, COPS2, RAC2, MXD1, LIG4, CNOT10, HIPK1, RAB9A, IGFBP6, HSF2BP, EXOSC5, SEMA7A, ASNS, SOX8, XG, FANCI, POLR1G, CDK19, MARCHF4, SLC25A4,
MARCHF11, TMEM141, KCNAB1, KCNQ4, SPRY3, CHRNA4, SLC35E2B, TMEM231, GALK2, RBIS, SUPV3L1, PRKG1, IMPDH1, PLXDC1, FAM43A, PDZD8, DRAM2, ANKRD52, WDCP, AAMDC, AIF1L, SERINC5, MELTF, CDCA2, AP1B1
